# BRD-K19830171

Organism: Homo sapiens
Source: Harmonizome dataset LINCS L1000 CMAP Chemical Perturbation Consensus Signatures
Set type: small molecule perturbation
Association: gene-small molecule associations by differential expression of gene following small molecule perturbation
Measurement: gene expression by L1000 assay

Increased expression (205):
HPSE2, NAP1L1, MAL, CXCL14, SLC35H1, HOXB7, NPY6RP, P2RX4, F2RL2, NDUFAF4, SNCG, SPRY2, SUB1, EMID1, AKT1, FBN2, FOXP3, LAMA2, ANGPTL7, RET, RPS6KA1, HMHB1, GALNT6, ZSCAN2, LGALS3BP,
SPINK5, ASMTL-AS1, PGRMC1, DBH, INO80D, SLC34A2, LIMS3, PECR, KCNC3, ARHGAP15, SERPINA5, TRIM9, ZNF536, RMND1, PNPO, MAP3K12, SCN10A, NOL12, MAGEA1, NRG2, LIMS1, TMEM14A, ENTPD1, EYA4, ZFHX4,
TNFSF10, TRIOBP, CTBP1, MCAM, DGCR6L, PPEF1, ESPN, OPA3, WNT11, GTPBP3, KLHL29, HAUS7, WBP4, ACVRL1, PTCH1, PDE3A, ACSM1, SEMA3G, PXMP2, GABRE, SAP30BP, CCDC91, PMP2, CAVIN2, PCBD1,
MRPS7, CEP112, PMVK, PDLIM1, EBF2, C1QBP, CDHR5, PLAT, OGFOD1, NT5C, CCDC85C, CCR8, MMP26, FLRT3, MEGF8, WWTR1, DEFB4A, RBM3, RBMS3, FRMPD1, SPIDR, CYP2U1, SLC6A3, RPL26, MRPL34,
INHBB, FLT3LG, RNASET2, SEMA3B, OR2C1, PHAF1, ADAM17, DCHS1, SLC17A4, SRPX2, EDEM2, HTR3A, CHRNB3, C10orf95, SOWAHC, IRGQ, ITIH5, SCGB2A1, NAA10, LAGE3, FDXR, RAB8A, RCBTB2, CHPT1, CDCA4,
ANXA2P2, LAMC3, ALLC, ZNF551, SIVA1, SGCE, ANOS1, MFAP4, NEFM, SEC14L3, UNC119, DSG3, SPN, RXYLT1, ADGRA2, GLTP, MTUS1, CYP26B1, MYO15A, IL36G, CARHSP1, GPR50, PSG1, SHBG, PPIC,
HOXA7, RYR1, RB1, GDF10, MATN2, MAGEA12, MMP10, SLC17A6, ADCYAP1R1, PPA1, KIF5B, SLC17A3, SNRPE, GDNF, PFAS, NEFH, SDC1, ARHGEF10, ITGB4, SFTPC, ALDH1A3, RGS1, DNAJB5, LTBP4, PTPRCAP,
SPRY4, FKTN, COX7A2, KLHL28, CDH5, LPAR6, TLX2, OR10H1, TREX2, RPL35, OAS3, VPS53, MINDY3, BCL7C, GATC, TNIP2, ZNF706, TRPC3, REL, DDAH2, PWP1, SLC1A7, OXA1L, DNPEP, SAMD4A,
RFXANK, PEG10, GPR15, HNRNPA3, SERPINA1

Decreased expression (185):
SRF, TM9SF2, NAA50, PRUNE1, RRAGA, H2BC21, MTREX, UBE2Q1, NPTN, BRD1, DGS2, LMO7, ATP2C1, BTF3P11, RAC1, RAF1, ARCN1, ITCH, SERPINE2, DHX29, SETX, GCNT2, MAP2K4, TRIP12, GADD45B,
PICALM, USP1, BECN1, ZNF281, CLASP1, TERF2, SND1, NUP133, MEPE, NOTCH2, DPF1, CRMP1, RPL7A, SCN4A, CLSTN1, RPS4X, CBFA2T2, RBM4, B4GALT3, NEO1, MAP2K1, DYRK1A, MIOS, ARHGAP26, EI24,
RPS23, ARHGAP17, GFPT1, EML3, CDK13, SATB1, MORC2, HINFP, LRRC15, ING2, ATXN10, NKX2-2, SF3B2, POFUT2, TOP2B, FOCAD, DHPS, NCOA6, KHSRP, KLHL21, NAXD, ATF7IP, CDC25A, CCPG1, FBXO34,
ZCCHC14, JAK1, TRAPPC11, SYNE1, MLXIP, SMARCA2, SF3B3, ALG6, BIK, POLDIP3, CAMSAP1, UBE4B, CAB39, RPS24, INTS6, TVP23B, INTS5, CNOT4, BST1, MAD2L1BP, PLOD2, SMG8, SLC30A5, AGO4, LRRC47,
USP47, GDAP1L1, NCAN, VEGFC, ZBTB14, CCDC81, AARS1, CAPN1, TRIM24, COL11A1, SETD1A, IGHMBP2, EHD1, PIAS1, WIPF2, OBSL1, PRPF3, SEC24D, VAV1, NRDC, DLG3, MYO10, NCAM1, GLG1, SEC16A,
FAM117A, IAPP, ATG2A, MOK, ANKRD13C-DT, RASA1, DGKD, KCNJ4, P4HA2, BCL2L13, MACROH2A1, PRDM2, ATP6V1A, PHF21A, SLC43A1, WASF2, SGMS1, FXR2, RESF1, EIF2AK2, C11orf24, RPS18, BID, CCNI, KLF3-AS1,
SON, WDR26, TNFSF13, PAX9, USP21, SLC25A17, ZNF518A, ETV7, FAM3C, POLE, UBE3A, HPS4, GOSR1, MAGED1, MAPK1, ANKRD12, CLASP2, FAM171A1, SLC7A8, STIM1, RCOR1, RIPOR2, KMT5B, FBXO42, KIF4A,
CALCOCO1, ACTL8, ADNP2, DNAL4, ADD2, ESRP1, BTAF1, FBXW11, RPL31, BANP
